Organism: Homo sapiens
Source: Harmonizome dataset Carcinogenome Chemical Perturbation Carcinogenicity Signatures
Set type: small molecule perturbation
Association: gene-small molecule perturbation associations by differential expression of gene following small molecule perturbation
Measurement: gene expression by L1000 assay

Increased expression (53):
KLHL21, ADO, SLC37A4, KLHL9, CRELD2, KDM5A, IDE, NRBF2, RNF111, ACLY, TSPAN8, PDLIM1, EIF4ENIF1, CTNNBIP1, CYREN, NUP205, TMEM70, DNAJC11, MAOB, ACTA2, USP6, SYNPO, FBXL12, TRAPPC4, AGR2,
PPP1R3D, CCDC6, UNC13D, PANK4, ALKBH1, CSTF2T, H2AX, MSANTD2, TRIM24, SDF4, ANXA11, FXYD1, LEMD3, GCC1, KBTBD2, AGK, ZKSCAN7, CUL1, SEC24B, ABRAXAS2, ZNF202, ABHD18, JHY, ZMYM3, RIDA,
ACO2, MYOZ3, MYOM1

Decreased expression (37):
- GDF15 (growth differentiation factor 15)
- KIF14 (kinesin family member 14)
- RNF167 (ring finger protein 167)
- CASC3 (CASC3 exon junction complex subunit)
- PCCB (propionyl-CoA carboxylase subunit beta)
- BASP1 (brain abundant membrane attached signal protein 1)
- ARID4B (AT-rich interaction domain 4B)
- RBM34 (RNA binding motif protein 34)
- TOMM20 (translocase of outer mitochondrial membrane 20)
- CBR3 (carbonyl reductase 3)
- G3BP1 (G3BP stress granule assembly factor 1)
- CRTAP (cartilage associated protein)
- LAPTM4A (lysosomal protein transmembrane 4 alpha)
- TBX3 (T-box transcription factor 3)
- CD9 (CD9 molecule)
- OSTM1 (osteoclastogenesis associated transmembrane protein 1)
- PHYHIP (phytanoyl-CoA 2-hydroxylase interacting protein)
- EIPR1 (EARP complex and GARP complex interacting protein 1)
- SEC61A2 (SEC61 translocon subunit alpha 2)
- EIF4A2 (eukaryotic translation initiation factor 4A2)
- RPL6 (ribosomal protein L6)
- C1QBP (complement C1q binding protein)
- CAMLG (calcium modulating ligand)
- BRINP2 (BMP/retinoic acid inducible neural specific 2)
- TBCE (tubulin folding cofactor E)
- ATP1B3 (ATPase Na+/K+ transporting subunit beta 3)
- TOMM34 (translocase of outer mitochondrial membrane 34)
- HLTF (helicase like transcription factor)
- MT1X (metallothionein 1X)
- MED24 (mediator complex subunit 24)
- DNM3 (dynamin 3)
- HAUS4 (HAUS augmin like complex subunit 4)
- USP21 (ubiquitin specific peptidase 21)
- ASPSCR1 (ASPSCR1 tether for SLC2A4, UBX domain containing)
- EMC3 (ER membrane protein complex subunit 3)
- CCT3 (chaperonin containing TCP1 subunit 3)
- PFDN2 (prefoldin subunit 2)

Gene list: CRCGN016_MCF10A.WT.HP_24H:M09
beta testosterone 11.03 um perturbation at 24 h in MCF10A.WT.HP (Carcinogenome)
